Gene list: Atazanavir (sulfate)_NCI-H23
Species: Homo sapiens
Database: Harmonizome dataset Tahoe Therapeutics Tahoe 100M Perturbation Atlas
Description: Atazanavir (sulfate) perturbation in NCI-H23 cell line (Tahoe Therapeutics)
Set type: drug perturbation
Association: gene-drug perturbation associations by differential expression of gene following drug perturbation
Measurement: gene expression by RNA-seq

Increased expression (100):
- PABPC1 (poly(A) binding protein cytoplasmic 1)
- GAPDH (glyceraldehyde-3-phosphate dehydrogenase)
- MCL1 (MCL1 apoptosis regulator, BCL2 family member)
- RAD51B (RAD51 paralog B)
- COPA (coat protein complex I subunit alpha)
- HERC4 (HECT and RLD domain containing E3 ubiquitin protein ligase 4)
- UBC (ubiquitin C)
- WSB1 (WD repeat and SOCS box containing 1)
- ERRFI1 (ERBB receptor feedback inhibitor 1)
- EEF2 (eukaryotic translation elongation factor 2)
- VMP1 (vacuole membrane protein 1)
- TRIO (trio Rho guanine nucleotide exchange factor)
- EEF1A1 (eukaryotic translation elongation factor 1 alpha 1)
- VIM (vimentin)
- KCNMA1 (potassium calcium-activated channel subfamily M alpha 1)
- ZCCHC7 (zinc finger CCHC-type containing 7)
- EIF1 (eukaryotic translation initiation factor 1)
- SMAD3 (SMAD family member 3)
- WASF2 (WASP family member 2)
- HNRNPA1 (heterogeneous nuclear ribonucleoprotein A1)
- RPL37 (ribosomal protein L37)
- CCNL1 (cyclin L1)
- GFPT1 (glutamine--fructose-6-phosphate transaminase 1)
- ACTN1 (actinin alpha 1)
- AFF3 (ALF transcription elongation factor 3)
- GNAI3 (G protein subunit alpha i3)
- YWHAE (tyrosine 3-monooxygenase/tryptophan 5-monooxygenase activation protein epsilon)
- SRRM2 (serine/arginine repetitive matrix 2)
- XPOT (exportin for tRNA)
- NACA (nascent polypeptide associated complex subunit alpha)
- H1-0 (H1.0 linker histone)
- SPRED2 (sprouty related EVH1 domain containing 2)
- PCNP (PEST proteolytic signal containing nuclear protein)
- SETD5 (SET domain containing 5)
- NF1 (neurofibromin 1)
- RICTOR (RPTOR independent companion of MTOR complex 2)
- ITGB1 (integrin subunit beta 1)
- EML4 (EMAP like 4)
- MT2A (metallothionein 2A)
- PTPRN2 (protein tyrosine phosphatase receptor type N2)
- SRGAP1 (SLIT-ROBO Rho GTPase activating protein 1)
- EGFR (epidermal growth factor receptor)
- MSN (moesin)
- PGK1 (phosphoglycerate kinase 1)
- AGAP1 (ArfGAP with GTPase domain, ankyrin repeat and PH domain 1)
- UBE2H (ubiquitin conjugating enzyme E2 H)
- AKT3 (AKT serine/threonine kinase 3)
- SND1 (staphylococcal nuclease and tudor domain containing 1)
- RPS27 (ribosomal protein S27)
- TXNRD1 (thioredoxin reductase 1)
- BBX (BBX high mobility group box domain containing)
- RAB1A (RAB1A, member RAS oncogene family)
- RNF213 (ring finger protein 213)
- MYH9 (myosin heavy chain 9)
- TPI1 (triosephosphate isomerase 1)
- PRELID3B (PRELI domain containing 3B)
- EXT1 (exostosin glycosyltransferase 1)
- TMEM165 (transmembrane protein 165)
- SREBF2 (sterol regulatory element binding transcription factor 2)
- FMNL2 (formin like 2)
- TPM2 (tropomyosin 2)
- RPL36A (ribosomal protein L36a)
- NSUN6 (NOP2/Sun RNA methyltransferase 6)
- AGO2 (argonaute RISC catalytic component 2)
- FNBP4 (formin binding protein 4)
- ATXN2 (ataxin 2)
- LMAN1 (lectin, mannose binding 1)
- CEP250 (centrosomal protein 250)
- SUPT3H (SPT3 homolog, SAGA and STAGA complex component)
- SLC25A37 (solute carrier family 25 member 37)
- PPP1R21 (protein phosphatase 1 regulatory subunit 21)
- ANKRD36 (ankyrin repeat domain 36)
- NUFIP2 (nuclear FMR1 interacting protein 2)
- DENND1A (DENN domain containing 1A)
- RBMX (RNA binding motif protein X-linked)
- HSPA9 (heat shock protein family A (Hsp70) member 9)
- RARS1 (arginyl-tRNA synthetase 1)
- SEC31A (SEC31 homolog A, COPII component)
- LDHB (lactate dehydrogenase B)
- CSDE1 (cold shock domain containing E1)
- SHB (SH2 domain containing adaptor protein B)
- TBC1D15 (TBC1 domain family member 15)
- MARCHF4 (membrane associated ring-CH-type finger 4)
- N4BP2L2 (NEDD4 binding protein 2 like 2)
- LRPPRC (leucine rich pentatricopeptide repeat containing)
- RSF1 (remodeling and spacing factor 1)
- PTPRF (protein tyrosine phosphatase receptor type F)
- FTL (ferritin light chain)
- PATJ (PATJ crumbs cell polarity complex component)
- TMEM39A (transmembrane protein 39A)
- USP36 (ubiquitin specific peptidase 36)
- KLF7 (KLF transcription factor 7)
- PYGL (glycogen phosphorylase L)
- PTK2 (protein tyrosine kinase 2)
- ESYT2 (extended synaptotagmin 2)
- TULP3 (TUB like protein 3)
- UBE2B (ubiquitin conjugating enzyme E2 B)
- NAP1L1 (nucleosome assembly protein 1 like 1)
- ZNF292 (zinc finger protein 292)
- SP3 (Sp3 transcription factor)

Decreased expression (100):
- TFPI2 (tissue factor pathway inhibitor 2)
- HSP90AB1 (heat shock protein 90 alpha family class B member 1)
- YBX3 (Y-box binding protein 3)
- GRAMD1B (GRAM domain containing 1B)
- TMSB10 (thymosin beta 10)
- RIMS2 (regulating synaptic membrane exocytosis 2)
- CALM2 (calmodulin 2)
- RPS2 (ribosomal protein S2)
- NIPBL (NIPBL cohesin loading factor)
- IFI6 (interferon alpha inducible protein 6)
- CENPF (centromere protein F)
- RPL38 (ribosomal protein L38)
- WNK1 (WNK lysine deficient protein kinase 1)
- IGF1R (insulin like growth factor 1 receptor)
- HLA-B (major histocompatibility complex, class I, B)
- DNAJA1 (DnaJ heat shock protein family (Hsp40) member A1)
- POTEF (POTE ankyrin domain family member F)
- TM4SF1 (transmembrane 4 L six family member 1)
- ITGA2 (integrin subunit alpha 2)
- OSMR (oncostatin M receptor)
- PARP14 (poly(ADP-ribose) polymerase family member 14)
- YWHAB (tyrosine 3-monooxygenase/tryptophan 5-monooxygenase activation protein beta)
- PHLDB2 (pleckstrin homology like domain family B member 2)
- KPNA4 (karyopherin subunit alpha 4)
- EIF2AK2 (eukaryotic translation initiation factor 2 alpha kinase 2)
- STAT1 (signal transducer and activator of transcription 1)
- RPS21 (ribosomal protein S21)
- CCT3 (chaperonin containing TCP1 subunit 3)
- CCND2 (cyclin D2)
- PTMA (prothymosin alpha)
- MATR3 (matrin 3)
- HSPH1 (heat shock protein family H (Hsp110) member 1)
- DEK (DEK proto-oncogene)
- HSPA8 (heat shock protein family A (Hsp70) member 8)
- TAS2R14 (taste 2 receptor member 14)
- HSPA5 (heat shock protein family A (Hsp70) member 5)
- DNAH14 (dynein axonemal heavy chain 14)
- FUS (FUS DNA/RNA binding protein)
- NLGN1 (neuroligin 1)
- PSMD1 (proteasome 26S subunit, non-ATPase 1)
- MYL12B (myosin light chain 12B)
- PPME1 (protein phosphatase methylesterase 1)
- SEPTIN7 (septin 7)
- YWHAZ (tyrosine 3-monooxygenase/tryptophan 5-monooxygenase activation protein zeta)
- ATP1B3 (ATPase Na+/K+ transporting subunit beta 3)
- ROCK2 (Rho associated coiled-coil containing protein kinase 2)
- ELL2 (elongation factor for RNA polymerase II 2)
- RTN4 (reticulon 4)
- PRH1 (proline rich protein HaeIII subfamily 1)
- ARL6IP1 (ARL6 interacting reticulophagy regulator 1)
- ATP11A (ATPase phospholipid transporting 11A)
- BRWD3 (bromodomain and WD repeat domain containing 3)
- OAS3 (2'-5'-oligoadenylate synthetase 3)
- ARID1B (AT-rich interaction domain 1B)
- ITPR2 (inositol 1,4,5-trisphosphate receptor type 2)
- ADAR (adenosine deaminase RNA specific)
- HSP90AA1 (heat shock protein 90 alpha family class A member 1)
- CCND1 (cyclin D1)
- DCBLD2 (discoidin, CUB and LCCL domain containing 2)
- ABI2 (abl interactor 2)
- HNRNPK (heterogeneous nuclear ribonucleoprotein K)
- GNAS (GNAS complex locus)
- NPM1 (nucleophosmin 1)
- STK4 (serine/threonine kinase 4)
- STAU1 (staufen double-stranded RNA binding protein 1)
- PHIP (PHIP subunit of CUL4-Ring ligase complex)
- ACTR2 (actin related protein 2)
- RAB10 (RAB10, member RAS oncogene family)
- BASP1 (brain abundant membrane attached signal protein 1)
- IER3 (immediate early response 3)
- EXOC4 (exocyst complex component 4)
- TPT1 (tumor protein, translationally-controlled 1)
- CALD1 (caldesmon 1)
- HNRNPA2B1 (heterogeneous nuclear ribonucleoprotein A2/B1)
- EIF3A (eukaryotic translation initiation factor 3 subunit A)
- BMP5 (bone morphogenetic protein 5)
- ARHGEF12 (Rho guanine nucleotide exchange factor 12)
- ZSWIM6 (zinc finger SWIM-type containing 6)
- MAPK8 (mitogen-activated protein kinase 8)
- AFG2A (AAA ATPase AFG2A)
- REL (REL proto-oncogene, NF-kB subunit)
- MIPOL1 (mirror-image polydactyly 1)
- IFIH1 (interferon induced with helicase C domain 1)
- DDAH1 (dimethylarginine dimethylaminohydrolase 1)
- S100A10 (S100 calcium binding protein A10)
- DDX17 (DEAD-box helicase 17)
- WBP11 (WW domain binding protein 11)
- CUL4B (cullin 4B)
- RRM2 (ribonucleotide reductase regulatory subunit M2)
- ATP5F1B (ATP synthase F1 subunit beta)
- PDE4D (phosphodiesterase 4D)
- WDPCP (WD repeat containing planar cell polarity effector)
- RPL6 (ribosomal protein L6)
- BZW1 (basic leucine zipper and W2 domains 1)
- PLOD2 (procollagen-lysine,2-oxoglutarate 5-dioxygenase 2)
- WWTR1 (WW domain containing transcription regulator 1)
- SGK1 (serum/glucocorticoid regulated kinase 1)
- TPX2 (TPX2 microtubule nucleation factor)
- PDE10A (phosphodiesterase 10A)
- RPS29 (ribosomal protein S29)
